Gene list: Injury-Induced Remodelling Pain Chronification GSE71133 1
Species: Mus musculus
Database: Enrichr library RNAseq Automatic GEO Signatures Mouse
Study: GSE71133
Set type: genes differentially expressed between conditions of a GEO RNA-seq study

Up-regulated or higher (250):
1600014C10Rik, Abca1, Abcf3, Aco1, Adgb, Adgre1, AI607873, AIM1, Akr1b8, Alg8, Alox15, Anxa1, Apobec1, Aprt, Arhgap36, Arl6ip5, Arpc3, Asgr2, Atp6v0c, Atp6v0c-ps2, Atp6v1d, Atp8a1, B2m, B3gnt7, BC068281,
Bcl6, Bdkrb1, Bub1, C3, C4b, Camp, Ccl12, Ccl2, Ccl5, Ccpg1, Ccr1, Ccr5, Cct2, Cct3, Cd151, Cd177, Cd244a, Cd300lf, Cd52, Cd63, Cdca5, Cdk1, Cenpn, Cep55, Cept1,
Cfb, Clp1, Col12a1, Cox4i2, Csrnp3, Cst7, Ctsa, Ctsb, Ctsd, Ctsl, Ctss, Cxcl9, Eef1a1, Eif3l, Elp2, Etv4, Fcer1g, Fcgr1, Fcgr2b, Fcgr3, Fgl2, Folr2, Fpr1, Gal3st4, Gba1,
Gbp2, Gcnt2, Glb1, Gm10052, Gm10240, Gm13370, Gm14303, Gm15267, Gm15427, Gm26587, Gm2a, Gm9493, Gm9727, Gm9794, Gpr35, Grn, Gvin-ps6, Gvin3, H2-M3, Hcar2, Hmgn2-ps1, Cpd, Hoxc5, Hp, Icmt,
Ifi204, Ifi206, Ifi209, Ifi211, Ifi27l2a, Ifi30, Ifit2, Ifit3, Ifit3b, Ifitm2, Ifitm3, Igsf6, Ildr2, Insig2, Ints9, Ip6k2, Ip6k3, Itgam, Itgb2, Itgb2l, Jak2, Kctd12b, Mpp1, Kif2c, Kif4,
Lcn2, Leng1, Liph, Loxl3, Lrrc47, Lrrc55, Lrrk2, Ltf, Ly6e, Ly86, Lyz2, Man2a1, Man2b1, Map10, Map7d3, Med9, Mfhas1, Mmgt1, Mpeg1, Mpi, Mpo, Ms4a4c, Ndc80, Ngp, Nmt1,
Npc2, Nusap1, Oas1g, Oas2, Oasl1, Olfm4, Olfml3, P4ha3, Parp14, Parp3, Pcdhb17, Pcna, Pdlim3, Pdzk1ip1, Perp, Pfkfb3, Pirb, Ppm1e, Ppm1h, Prepl, Psen1, Pycard, Rab8b, Rac2, Rad9a,
Rai2, Rbpms2, Rassf4, Ripor2, Rpl10a-ps1, Rpl15-ps3, Rpl18a, Rpl19-ps11, Rpl26, Rpl28-ps1, Rpl32, Rps11, Rps16-ps2, Rps26, Rps27a-ps2, Rps29, Rps6-ps4, Rps9, S100a8, S100a9, Sass6, Cd36, Sdcbp, Selenop, Slc25a12,
Slc29a3, Slc31a1, Slc38a12, Slfn2, Slfn5, Slpi, Smcr8, Sntg2, Soat1, Sorl1, Sp100, Spint1, Spry3, Srek1ip1, Stat1, Sv2b, Syt6, Syt8, Syt9, Taldo1, Tbccd1, Tcf7, Tcn2, Tex11, Tgtp2,
Tmem14c, Tmem176a, Tmem176b, Tmem231, Tmem268, Tmem40, Tmem50b, Tnfaip8, Tpcn2, Trem3, Trim30b, Trim30d, Ttc9, Uba52rt, Ube3b, Usp18, Vill, Wfdc17, Wnt7b, Ybey, Yrdc, Zbtb3, Zfand2a, Zfp263, Zfp667

Down-regulated or lower (250):
1810010H24Rik, 2810408A11Rik, 5830454E08Rik, Abcb6, Abcc10, Abcc9, Abl1, AC182748.3, Acaa1a, Acvr2b, Acy1, Adamts16, Adamts1, Adcy6, Adgre4, Aen, Anks3, Ano7, Arap3, Arhgap21, Armc3, Asah2, Atp13a5, AW822252, Bbs2,
Bcl2l1, Bgn, Bok, Cacna1h, Capg, Capn10, Carm1, Cass4, Catsperz, Ccdc162, Ccnd1, Ccnyl1, Cdc42bpb, Cep250, Clasrp, Clcn2, Col16a1, Cpne7, D16Ertd472e, Dab2ip, Dalrd3, Dcaf4, Ddx23, Dicer1, Dlc1,
Dlgap4, Dmkn, Dnm3, Dock10, Dohh, Dsel, Duxbl1, Eef1e1, Efnb3, Ercc5, Espn, Ets2, Fam193b, Ferry3, Ffar1, Fgd3, Fstl4, G6B, Gal3st1, Gimap6, Git1, GM10719, Gm10780, Gm10985, Gm11225,
Gm13311, Gm14137, Gm15185, Gm3002, Gm3052, Gm3095, Gm3248, Gm3629, Gm42669, Gm5073, Gm6710, Gm7389, Gm7488, Gm826, Gm9742, Gm9785, Greb1l, Grip2, Gstm6, H13, H2bc13, Haghl, Hcn2, Hebp2, Hip1r,
Hmga2, Hmgn2-ps, Hps1, Hras, Hspa12b, Hspbp1, Hspg2, Hyal6, Ibtk, Ier3, Il27, Inf2, Inha, Insc, Jag2, Katnip, Kcnh2, Kcnj14, Kcnt1, Kdm4b, Kdm6b, Kdr, Keap1, Kif7, Klf12,
Klhdc8b, Klkb1, Klrk1, Lama5, Leng8, Limk2, Lpl, Lrrc17, Lzts2, Mapk12, Mapre3, Mcam, Mettl1, Mipol1, Mmp28, Morc2a, Mroh2a, Msantd1, Myl2, Myo18a, Ncaph2, Nefh, Nefm, Nek1, Nfkbid,
Nle1, Nsmf, Opn1sw, Oxtr, Pakap, Pcdhga2, Pcdhgb7, Pced1b, Pcnx2, Pde6a, Pdgfc, Pecam1, Peli3, Pidd1, Plcxd1, Plekhg1, Plekhg3, Plk1, Plppr3, Pole2, Polr3gl, Ppan, Ppara, Prdm4, Prf1,
Prima1, Prpf40b, Prph, Ptch2, Ptpn13, Pwwp3a, Rap1gap, Rcc1l, Rec114, Rgma, Rgs9, Rita1, Cabp1, S1pr4, Samtor, Scarf1, Sdsl, Serpinb6b, Sft2d1rt, Shfl, Sipa1l1, Slc18a3, Slc24a5, Slc25a21, Slc26a10,
Slc6a20a, Slc7a1, Slfn10, Smg9, Smtn, Sned1, Sptbn5, Srpk3, St18, Stambp-ps1, Stk11, Stx1a, Syngr3, Synm, Tada3, Tbata, Tceal6, Tedc1, Tgfbr3l, Tgm1, Thap3, Thra, Thsd1, Tlr5, Tmem132a,
Tmem191, Tmem63c, Tnfrsf17, Tnfrsf22, Tomm5, Trim67, Trmt44, Tube1, Ubac2, Unc45a, Vxn, Yars1, Ypel1, Zfp174, Zfp28, Zfp37, Zfp422, Zfp607b, Zfp783, Zfp784, Zfp820, Zfp995, Zkscan17, Zrsr2, Zswim9
